Organism: Mus musculus
Source: Enrichr library RummaGEO DrugPerturbations 2025
Set type: genes differentially expressed after treatment with a drug or compound
Resource: https://rummageo.com/

Up-regulated or higher (706):
6430548M08Rik, Abcf1, Abcg2, Abhd12, Abhd17c, Abhd2, Abi2, Abra, Acbd6, Acer1, Acer3, Acot6, Acot9, Acsl3, Actr10, Actr1a, Adamts20, Adat3, Adck5, Adcy2, Adpgk, Adprh, Adrm1, Aebp2, Aftph,
Agmat, Ahnak, Ahnak2, Aif1l, Akain1, Akap11, Akirin2, Akr1a1, Akt2, Aldh3a1, Alg6, Alkbh7, Anapc7, Ankrd1, Ano6, Anxa11, Anxa4, Ap1g2, Ap1m1, Ap2a1, Apbb1, Apex1, App, Aprt, Arf5,
Arf6, Arfgap3, Arhgap36, Arhgdia, Arl2bp, Arl6ip4, Arl6ip5, Armc10, Armc5, Armh4, Arpc2, Arpp19, Arpp21, Asb5, Ascc2, Ash2l, Asl, Atf3, Atosb, Atp13a4, Atp1a1, Atp6ap2, Atp6v0d1, Atp6v1a, Atp6v1d,
Atp6v1e1, Atp6v1f, Atp6v1h, Atxn10, Avpi1, B4galt5, B9d2, Babam2, Bcap31, Bcl11b, Bex2, Bin3, Bltp3b, BOLA2B, Bop1, Bpifb6, Brms1, Btf3, Btg1, Cacnb1, Cacng1, Camk2b, Camk2d, Camta1, Capn2,
Capns1, Carns1, Cast, Ccdc107, Ccdc12, Ccdc136, Ccdc181, Ccdc192, Ccdc71l, Ccdc97, Ccn1, Ccndbp1, Ccnq, Cct3, Cct8, Cd276, Cd28, Cd63, Cd82, Cdc42se1, Cdk2ap2, Cdpf1, Cep170b, Cers6, Cfap36,
Chmp1a, Chmp2a, Chmp2b, Chmp3, Chrna1, Chrnb1, Chrnd, Chrne, Chrng, Cibar1, Cilp, Clca1, Cldn2, Clic4, Clptm1l, Cmas, Cnksr1, Cobl, Cog1, Col7a1, Coq8b, Cox17, Cox8a, Cpe, Cpne2,
Crip2, Crip3, Crnkl1, Csnk1g3, Cst6, Cstb, Ctps1, Ctsa, Ctsz, Cttn, Ctu2, Ctxn3, Cyb5r1, Cyb5r3, Cyld, Dapk2, Dbnl, Dctn2, Ddb1, Ddr1, Derl1, Des, Dhps, Dhx34, Diaph1,
Dlgap4, Dlk2, Dmpk, Dnajb11, Dnajb6, Dnajc18, Dnase2a, Dnm2, Dnttip1, Dock8, Dspp, Dusp18, Dusp4, Dync1i2, Dync2i1, E2f8, Rho, Eda2r, Edf1, Egf, Egln3, Eid2, Eif1b, Eif3b, Eif3d,
Eif4ebp3, Eif6, Emc3, Emd, Emp2, Eprs1, Erbb2, Erbin, Esd, Esyt1, Evi2a, Exosc5, Exosc9, Extl1, Faap20, Fam174c, Fam234a, Fau, Fbxl13, Fbxo24, Fbxo30, Fbxo4, Fcf1, Fdx2, Fggy,
Fhod1, Fis1, Flii, Flywch1, Fosl1, Frem2, Frg1, Fst, Fxyd6, Gabarap, Gadd45a, Galnt7, Gas6, Gdi1, Gdi2, Get4, Gins2, Gja3, Gna11, Gnb3, Gnl3l, Gpx1, Gpx4, Gramd2b, Gria2,
Grina, Gse1, Gtpbp4, H1f8, H3-3B, H3c13, Hao1, Hcfc1r1, Hdac4, Hddc3, Hes6, Hivep3, Hmces, Hmgn1, Hmgn2, Cpd, Hoxa7, Hpgd, Hprt1, Hsd17b8, Hsf2bp, Hspa1a, Hspa2, Hspb1, Hspb7,
Hspb8, Icam4, Ido2, Iffo1, Ift122, Ift57, Igdcc4, Ik, Il20rb, Inafm1, Ino80c, Ipo4, Itga7, Itga9, Junb, Jund, Kank1, Kars1, Kat2b, Katnal2, Kcnn3, Kcnq4, Kctd2, Kif3c, Klf5,
Klhdc1, Klhdc2, Klhdc8a, Klhl40, Krt18, Krt80, Ldlrad3, Ldlrap1, Leprotl1, Lgals3, Lgmn, Llgl1, Lmcd1, Lmna, Lmo7, Lnpep, Lrp11, Lrrc30, Lrrc8b, Lrrfip2, Lsm7, Ltbp1, Lypla2, Mab21l3, Maea,
Map1a, Map2k3, Map3k14, Mapkapk3, Marchf2, Marveld2, Mdm2, Me2, Med9, Mef2c, Mettl21a, Mgat4b, Micall1, Micu1, Micu2, Mid2, Midn, Mknk2, Mlip, Mnd1, Mocos, Mpv17l2, Mri1, Mrpl33, Mrpl40,
Msln, Msto1, Mt3, Mtnr1b, Mtus2, Muc15, Mustn1, Mvp, Myf6, Myh10, Myl4, Mymk, Mymx, Myo18b, Myo1a, Myo5a, Myod1, Myog, Naa50, Nabp1, Nans, Nat9, Nav2, Ncam1, Ncbp1,
Nckap1, Drg1, Nemf, Nenf, Nfkb2, Nfkbib, Nhp2, Nhsl3, Niban2, Ninj1, Nip7, Nlrc3, Noc4l, Myc, Nol3, Nosip, Tec, Nras, Nrip3, Nsmce3, Nudt14, Nudt16, Nup93, Nxn, Orai1, Osbpl3,
Osbpl5, Otud1, Otulin, Oxr1, Pa2g4, Pacrg, Pak1ip1, Parp3, Parvb, Pbdc1, Pcbp1, Pcgf3, Pcnx4, Pdcd6, Pdcd6ip, Pdcl3, Pdk3, Pdlim3, Pef1, Peg10, Perp, Pfdn2, Pfdn5, Pgm5, Pgpep1l,
Phlda1, Phlda3, Pi4k2a, Pigx, Pithd1, Pitx1, Pkp3, Plcd1, Pld3, Plekhb1, Plekhh1, Plekhh2, Plekho1, Plp2, Plpp1, Pmm1, Polr1d, Polr2g, Polr3gl, Pomp, Pon2, Popdc3, Ppfia4, Ppfibp1, Ppp1ca,
Ppp1r14b, Prc1, Prkcq, Prmt1, Prmt2, Prph2, Prr32, Prune1, Prune2, Psd, Psma4, Psmb1, Psmb3, Psmb4, Psmc1, Psmc2, Psmc3, Psmc4, Psmd13, Psmd6, Psmd8, Pstpip2, Ptpn2, Pus1, Qsox1,
Rab11b, Rab11fip5, Rab13, Rab2a, Rab40b, Rabggtb, Rae1, Ranbp1, Rap1gap2, Raph1, Rasa3, Rbbp4, Rbm8a, Rcan1, Rccd1, Reep5, Rexo2, Rfx7, Rhbdl2, Rhoc, Rin1, Ripply1, Rnf115, Rnf40, Rnh1,
Rpf2, Rpl11, Rpl13a, Rpl18, Rpl21, Rpl23, Rpl27, Rpl27a, Rpl35a, Rpl36a, Rpl38, Rpl39, Rplp2, Rpn1, Rpp25l, Rps16, Rps20, Rps21, Rps23, Rps26, Rps27a, Rps27l, Rps28, Rps29, Rps6kb2,
Rps8, Rps9, Rras, Rrp12, Rtf2, Rundc3a, Runx1, S100a1, S100a13, S100a16, S100a3, S100a4, S100a6, Sack1g, Sack1h, Sacs, Sap30, Sbds, Sbk2, Sbk3, Sctr, Sec11c, Sec23b, Seh1l, Sema4b,
Septin5, Serinc2, Sertad1, Sertad3, Sesn3, Sf3b2, Sf3b6, Sh3d19, Sh3pxd2a, Shisa4, Skic2, Slc10a3, Dda1, Slc23a3, Slc25a16, Slc26a1, Slc2a6, Slc37a1, Slc37a2, Slc44a1, Slc48a1, Slc49a3, Slc4a3, Slc61a1, Slc66a2,
Slc9a9, Slc9b2, Slf1, Slit3, Sln, Slx9, Smim33, Smim7, Smpx, Snrnp40, Sntg1, Sort1, Sox11, Sox9, Spag5, Spata21, Spata31f3, Spdef, Spire1, Add1, Srp14, Srp9, Srpk3, Stmp1, Stom,
Stx11, Stx18, Surf4, Swi5, Sync, Tac4, Tbc1d10b, Tbc1d31, Tbca, Tbcb, Tbcc, Tcta, Tead4, Th, Thg1l, Thnsl2, Thumpd3, Tiam2, Timm10, Timm8a1, Tjap1, Tlr2, Tlr4, Tlr6, Tmbim1,
Tmbim4, Tmco4, Tmed9, Tmem151a, Tmem158, Tmem176b, Tmem19, Tmem192, Tmem202, Tmem252, Tmem38b, Tmem43, Tmem50a, Tmx4, Tnfrsf4, Tnnt2, Tom1l2, Tor3a, TP63, Tpd52l1, Tpd52l2, Trim11, Trim47, Trir, Trmt112,
Trp73, Tsacc, Tsc22d4, Tsg101, Tspan15, Tspo, Ttc9, Tubb6, Tulp3, Uap1l1, Ube2g2, Ube2z, Ubtd1, Ubxn1, Ubxn4, Uck2, Ucp2, Ufsp1, Upk1b, Urgcp, Usp20, Usp28, Usp5, Vac14, Vamp2,
Vars1, Vcf1, Vcpkmt, Vma21, Vps51, Vps53, Wdr45b, Wdr47, Wdr70, Wdr74, Wdr77, Wipf3, Wsb2, Xirp1, Xpo5, Yap1, Yipf3, Yjefn3, Ypel2, Yrdc, Zc2hc1a, Zdhhc13, Zdhhc14, Zdhhc18, Zfp346,
Zfp385c, Zfp593, Zfp641, ZNF248, Zxdc

Down-regulated or lower (495):
4833439L19Rik Abcb6 Abhd18 Acad11 Acta1 Adamts14 Adamts8 Adamts9 Adar Adcy1 Adgrl1 Adgrl2 Adhfe1 Adig Adk Adss1 Ago2 Ahcyl2 Ak3 Aldh1l2 Alkbh5 Alpl Amer2 Amigo3 Angpt1
Angpt2 Ankrd44 Aqp4 Arfgef1 Arhgap31 Arhgef10 Arhgef15 Arhgef7 Arhgef9 Arid4a Arl3 Arrb1 Asb18 Atf5 Atf7 Atp10a Atp2b4 Bcl11b Blnk Bltp2 Bltp3a Bmp7 Bpgm Bsg Bsnd
Btnl9 C1qtnf1 C1qtnf3 Ca2 Cacna1d Cacna1s Calcr Calcrl Cald1 Calm1 Calm3 Cav1 Cav2 Cavin2 Ccdc85a Ccdc85c Ccnd2 Ccng1 Ccnk Cdh23 Cdh4 Cdh5 Cdin1 Cdnf Cdon
Celsr2 Cept1 Cflar Chd3 Chodl Chpt1 Clmn Cmklr1 Cmss1 Cnot7 Col17a1 Coro1c Crat Creb3l2 Crybg3 Csgalnact1 Ctbs Ctr9 Ctsb Cux1 Cux2 Cyp4b1 Daam2 Dagla Dbx1
Dchs1 Dclk3 Dcun1d2 Dennd4b Dennd4c Depdc5 Dhcr24 Dhrs7c Dlg1 Dmac2 Dnajc27 Dnajc28 Dnajc3 Dnmt3a Dpp9 Drp2 Dram2 Dtx4 Dzip3 Ebf2 Eci1 Ecpas Eda Edn3 Efcab6
Efemp1 Efhc2 Efr3b Entpd6 Epb41 Epha4 Epha7 Epm2a Erap1 Erbb4 Ercc6l2 Erg Esm1 Esrrb Evc Fam149b Fam78b Fblim1 Fbln5 Fbxl7 Fermt2 Fgfr4 Fkbp4 Flnb Flt4
Fndc5 Foxo4 Frmd4a Frzb Fsbp Fzd8 Gadd45b Gdpd2 Gdpd5 Gen1 Gfpt1 Gfra1 Ggta1 Ghrl Gid4 Gimap8 Gja5 Glp2r Gnao1 Gpcpd1 Gpd2 Gpr176 Gpx3 Greb1 Gtf2i
H1f4 H3c13 H6pd Hdlbp Heg1 Herc2 Herc6 Heyl Hipk2 Hmgn5 Homer2 Hsd11b1 Hspa12b Htra1 Hunk Huwe1 Ifi44l Ifit2 Igip Il17ra Ildr1 INS Iqsec1 Isg15 Itga1
Itpripl2 Jade1 Jak2 Jam2 Jam3 Jph1 Kat6a Kbtbd13 Kcna7 Kcnab1 Kcnmb2 Kcnn2 Khsrp KIAA1549L Kif27 Kirrel3 Kit Klhdc3 Klhl22 Klhl33 Kmt5a Kyat1 Lamb3 Lamc3 Laptm4b
Ldb2 Ldhb Lgalsl Lgr4 Lmnb1 Lmod1 Lmtk2 LOC728743 Lrrc39 Lrtm1 Lrtm2 Lsm11 Lypd6 Macrod2 Magix Map2 Map2k6 Mapk10 Mapk8ip1 Mapk9 Marchf6 Masp1 Mdga1 Megf10 Metrn
Mlf1 Mlxipl Mmd Mmrn2 Mpp2 Mpped2 Msh2 Msh3 Msrb3 Mstn Psap Mtm1 Mtus1 Mvb12b Myadm Mycn Myl3 Myo1b Myo1d Nadk2 Narf Nav1 Necab1 Nedd9 Nexn
Nfatc3 Nfia Nfyb Nnt Nod1 Notch3 Nrep Nrp1 Nrp2 Nt5c1a Nup210 Olfm2 Opcml Osbpl6 Otoa Pakap Pald1 Papln Parp6 Pax7 pc Pcmtd1 Pcnx2 Pde1c Pde4a
Pde4b Pdgfrb Pdha1 Pdpr Pgcka1 Pgm2l1 Pgr Phlpp1 Piezo1 Pitpnc1 Pkia Pla2g7 Pld5 Plekhg2 Plpp4 Pm20d2 Pogk Pola2 Ppm1a Ppp1cb Ppp1r1a Ppp3cb Prex2 Prima1 Prkab2
Prkar2a Prkce Prpf8 Prrc2b Prrx1 Ptpn3 Ptprb Ptprz1 Pxdn Qser1 Rai14 Ranbp3l Rasl11b Rbms2 Ret Rgs8 Rhbdl1 Rhpn2 Rmdn1 Rnf157 Rnf212b Rph3al Rps6ka1 Rps6ka2 Rtp4
Rxra Rxrg S1pr3 Samd12 Samd9l Sarm1 Satb1 Scn4a Sdc3 Sdhaf3 Sec61a2 Sema6d Septin8 Sh3bgrl Sh3kbp1 Shisa6 Shroom4 Siae Sipa1l1 Sipa1l2 Six2 Slc2a12 Slc45a3 Slc4a1 Slc4a4
Smc6 Smco1 Smoc1 Smurf2 Snca Snrpn Sntb1 Socs2 Sod2 Sorcs2 Sord Sorl1 Sos2 Spast Speg Spns2 Spock1 Spon1 Spop Sppl2a Srr Stab1 Stard13 Stat5b Steap3
Stk10 Stk38l Stox2 Strbp Stum Stxbp1 Styx Suclg2 Svip Syngr1 Syt17 Sytl2 Sytl5 Tab2 Tafa3 Tafa4 Tarbp1 Tbc1d16 Tbc1d9 Tbkbp1 Tdrkh Tead1 Tenm3 Tenm4 Tet3
Tfdp1 Tgfb1i1 Tiam1 Tinag Tjp1 Tlcd3b Tlk1 Tln2 Tmc7 Tmcc1 Tmem132c Tmem204 Tmem260 Tmem266 Tmem268 Tmtc2 Tnk2 Tnnt3 Tnrc18 Tnxb Togaram1 Tppp Traf3ip3 Trim56 Trio
Triobp Tsc22d2 Tshz2 Tspan12 Tspan2 Ttc28 Ttn Tug1 Twnk Txlnb Txndc5 Ubald2 Ube2r2 Ubr5 Ubxn2a Uevld Upf2 Usp24 Usp45 Usp46 Vav2 Wasf1 Whrn Wwp1 Xaf1
Xk Xrcc2 Xylt1 Yaf2 Ybx2 Zbed4 Zbtb18 Zeb1 Zfp366 Zfp367 Zfp609 Zfp652 Zfp654 Zfp687 Zfp710 Zfp91 Zmynd19 ZNF606 ZNG1A Zswim9

Gene set: GSE160083,GSE160084 1 V 0 TAMOXIFEN MOUSE
Study: GSE160083, GSE160084
